Organism: Homo sapiens
Source: Enrichr library LINCS L1000 Chem Pert
Set type: genes differentially expressed after treatment with a drug or compound
Resource: https://clue.io/

Up-regulated or higher (46):
- ACTN2 (actinin alpha 2)
- CLTA (clathrin light chain A)
- DLGAP4 (DLG associated protein 4)
- IGFBP1 (insulin like growth factor binding protein 1)
- NOTCH1 (notch receptor 1)
- CR2 (complement C3d receptor 2)
- NAXD (NAD(P)HX dehydratase)
- ATXN10 (ataxin 10)
- C6orf47 (chromosome 6 open reading frame 47)
- AMT (aminomethyltransferase)
- CIZ1 (CDKN1A interacting zinc finger protein 1)
- NRG1 (neuregulin 1)
- CLCN7 (Cl-/H+ antiporter 7)
- CCDC144A (coiled-coil domain containing 144A)
- GULP1 (GULP PTB domain containing engulfment adaptor 1)
- FBXL6 (F-box and leucine rich repeat protein 6)
- ZPBP (zona pellucida binding protein)
- ZYX (zyxin)
- CACYBP (calcyclin binding protein)
- CDK2 (cyclin dependent kinase 2)
- CNTN1 (contactin 1)
- ARHGAP28 (Rho GTPase activating protein 28)
- ZSCAN12 (zinc finger and SCAN domain containing 12)
- APOE (apolipoprotein E)
- CENPC (centromere protein C)
- CXCL11 (C-X-C motif chemokine ligand 11)
- ADH5 (alcohol dehydrogenase 5 (class III), chi polypeptide)
- CA12 (carbonic anhydrase 12)
- CLPX (caseinolytic mitochondrial matrix peptidase chaperone subunit X)
- CBLL1 (Cbl proto-oncogene like 1)
- ZNHIT2 (zinc finger HIT-type containing 2)
- EML3 (EMAP like 3)
- OXA1L (OXA1L mitochondrial inner membrane insertase)
- CA14 (carbonic anhydrase 14)
- IGHM (immunoglobulin heavy constant mu)
- DLGAP1 (DLG associated protein 1)
- ZNF783 (zinc finger protein 783)
- TRIM13 (tripartite motif containing 13)
- CCL25 (C-C motif chemokine ligand 25)
- BATF (basic leucine zipper ATF-like transcription factor)
- CBFA2T2 (CBFA2/RUNX1 partner transcriptional co-repressor 2)
- DSG2 (desmoglein 2)
- INHBE (inhibin subunit beta E)
- PLS1 (plastin 1)
- C5 (complement C5)
- MNAT1 (MNAT1 component of CDK activating kinase)

Down-regulated or lower (7):
CHD8, LHCGR, ITGB2, CACNA1I, DDX27, LAX1, MTCL1

Gene set: CPC008 HT29 6H-BRD-K45399554-10.0
